Triamcinolone_NCI-H1792
Homo sapiens, Harmonizome dataset Tahoe Therapeutics Tahoe 100M Perturbation Atlas

Triamcinolone perturbation in NCI-H1792 cell line (Tahoe Therapeutics)

Set type: drug perturbation
Association: gene-drug perturbation associations by differential expression of gene following drug perturbation
Measurement: gene expression by RNA-seq

Increased expression (100):
SDK1 HMGA2 MYC HIVEP2 ABTB2 MAP4K4 HIPK2 VEGFA TGM2 AGAP1 HDAC4 EFNA5 FAM20C SIPA1L1 SMAD3 DIP2C INTS6 PCBP2 EEF2 GPRC5A PITPNC1 IMMP2L ABL2 MAGI2 GAREM1
AADAC AKAP12 TBC1D8 MAD1L1 NAV2 NCOR2 MCL1 PMEPA1 ADAMTS14 EPS8 SEPTIN9 ZSWIM6 LOXL2 HNRNPA1 ASPH MYH9 IFI44L FKBP5 ZNF638 PPFIBP1 TOP1 GFPT2 FLNA NEBL R3HDM2
SOD2 TANC2 CEP250 APLP2 NDRG1 RERE MLPH STXBP5 PABPC1 RHCG ERN1 DOCK5 PLEC NEDD4L RNF144A MICALL2 ZFYVE28 TIMP2 EEF1A1 CNOT12 NPAS2 PDLIM5 WWOX SH3RF3 RUNX1
FLRT2 GSE1 FLNB GALNT18 MBNL1 KSR1 ATXN1 SLC4A7 NABP1 MSN ZNF469 SHB LAMC1 AVIL FOXL1 CCSER1 RAD51B SLC7A5 TGFB1 HIVEP3 INTS1 PTK2 NHS DOCK1 GPHN

Decreased expression (100):
PDE4D, NAMPT, HSPA5, VIM, GAPDH, CXCL8, IGFBP3, GOLGA4, LMAN1, HSP90B1, TMSB10, OSMR, RBMS3, ABCA1, LOX, PSD3, ENO1, PTGS2, HIF1A, KDM3A, CD44, RAI14, CDCP1, ERO1A, SCD,
MAP1B, LRRFIP1, RAB27B, DPYD, PTPN12, ITGA2, PTMA, ZMYND8, PGK1, MEF2A, IER3, ARHGAP5, RICTOR, USP34, GCC2, EIF1, FN1, ZEB2, RBM39, FAM13A, APBB2, ZBTB20, CANX, DST, RIOK3,
CSGALNACT1, PTGIS, TFPI2, PTPRR, CYP1B1, ANKIB1, NPC1, GPC6, FBXL13, FTL, PAPPA, SEMA3A, SYT1, MAP4, ZNF292, SERPINE2, S100A6, SPRED2, COL12A1, NPEPPS, LRRC49, TMEM263, ELL2, RAB1A, PJA2,
MINDY2, NAV3, EDIL3, ETV6, SAMD9, CAMK1D, FNBP1, NCOA7, JMJD1C, KMT2E, AKAP9, TPM4, COXFA4L3, MECOM, RALA, DENND4A, PRRC2C, NF1, BTG1, CDH2, SBF2, WSB1, ABCA6, CNOT2, ANTXR2
